Compound: pralidoxime
Species: Homo sapiens
Database: DSigDB
Evidence: expression signature from Connectivity Map microarrays

Down in MCF7 cells (1):
- BAX (BCL2 associated X, apoptosis regulator)

Down in PC3 cells (1):
- ANP32A (acidic nuclear phosphoprotein 32 family member A)
